GSE48812 11 V 10 SULFORAPHANE HUMAN
Homo sapiens, Enrichr library RummaGEO DrugPerturbations 2025

Study: GSE48812
Set type: genes differentially expressed after treatment with a drug or compound
Resource: https://rummageo.com/

Up-regulated or higher (1387):
AAGAB, AAK1, ABCA1, ABCB6, ABCC1, ABCD3, ABCF3, ABHD2, ABHD3, ABHD4, ACAP2, ACBD5, ACP2, ACTR1A, ACVR1, ADAM10, ADAM17, ADAM21, ADAMTS3, ADCK1, ADCY6, ADCY7, ADGRA3, ADGRE5, ADIPOR1,
ADIPOR2, ADM, ADORA2B, AFF1, AFF4, AFG3L2, AFTPH, AGFG1, AHCYL2, AHR, AHSA1, AIFM2, AK3, AK4, AKAP8L, AKIRIN2, AKR1B1, AKR1B10, AKR1B15, AKR1C1, AKR1C2, AKR1C3, ALAS1, ALCAM, ALDH3A1,
ALDH3A2, ALDOB, ALS2, AMMECR1, ANGPTL4, ANK3, ANKEF1, ANKRD10, ANKRD28, ANKRD45, ANKRD49, ANKZF1, ANLN, ANXA1, ANXA2R, ANXA7, AP1G1, AP3M1, AP3M2, AP3S2, AP4E1, APLN, APOLD1, APOO, APPL1,
ARHGAP10, ARHGAP11A, ARHGAP11B, ARHGAP21, ARHGAP24, ARHGAP26, ARHGAP32, ARHGAP35, ARHGAP5, ARHGEF12, ARHGEF37, ARHGEF39, ARHGEF7, ARID3A, ARID4A, ARID4B, ARID5B, ARIH2, ARL6IP1, ARL6IP5, ARPIN-AP3S2, ARRDC3, ASAP3, ASCC3, ASF1A,
ASPH, ASPM, ASXL1, ATAD1, ATF7IP, ATG12, ATG16L1, ATG2B, ATG4A, ATG4D, ATL3, ATOH8, ATOSA, ATOSB, ATP11B, ATP1B1, ATP1B3, ATP2B1, ATP2C1, ATP6AP1, ATP6V1C1, ATP6V1D, ATP7A, ATP8B1, ATPSCKMT,
ATXN1, ATXN2, AURKA, AVEN, B3GNT9, B4GALNT1, B4GAT1, BAG3, BAMBI, BAZ2B, BBX, BCAP29, BCDIN3D, BCL11B, BCL6, BDKRB2, BHLHE41, BICD1, BIRC5, BLCAP, BLOC1S2, BLTP3A, BLTP3B, BMF, BNIP3,
BNIP3L, BORCS8-MEF2B, BRD8, BROX, BRWD1, BRWD3, BTN2A1, BUB1, BUB1B, BZW1, C11orf52, C11orf68, C1GALT1, C21orf58, C2CD3, C2orf68, C2orf80, CAB39, CAB39L, CABYR, CACYBP, CALCOCO2, CALU, CAMK2D, CAMSAP2,
CAPN7, CARMIL1, CASK, CASTOR2, CATSPERT, CBL, CBR1, CBX5, CC2D1B, CCAR1, CCDC150, CCDC88A, CCM2, CCNA2, CCNB1, CCNB2, CCNH, CCT3, CCT6A, CD2AP, CD300LG, CD37, CD99L2, CDAN1, CDC20,
CDC25B, CDC25C, CDC27, CDCA2, CDCA3, CDCA8, CDH2, CDH24, CDH4, CDK1, CDK19, CDK5RAP2, CDK8, CDKN1B, CDKN2C, CDKN3, CELSR2, CENATAC, CENPA, CENPE, CENPF, CENPL, CEP152, CEP20, CEP295,
CEP350, CEP43, CEP55, CEP57L1, CEP70, CEP85, CEP85L, CEP97, CERS6, CFAP70, CFAP73, CFH, CFL2, CGGBP1, CHCHD3, CHD8, CHEK2, CHSY1, CIAO2A, CIC, CILK1, CKAP2, CKAP2L, CKAP5, CKS1B,
CLASP1, CLCN3, CLDN15, CLDN4, CLIP1, CLN8, CLTC, CMTM4, CNIH1, CNNM2, CNOT1, CNOT6L, CNRIP1, CNTLN, CNTROB, COA1, COMMD3-BMI1, CPEB4, CPNE8, CPOX, CPSF2, CPSF3, CPSF6, CREB3L4, CREBRF,
CROT, CSDC2, CSRNP3, CSTF3, CTDSPL2, CTNND2, CTSL, CUTC, CYB561A3, CYB5R1, CYP1A1, CYP1B1, CYP2R1, CYP4F11, DAG1, DAGLB, DARS1, DBF4B, DCAF5, DCLRE1A, DCP2, DCTN2, DDIAS, DDX23, DEDD,
DENND11, DENND1C, DENND5A, DEPDC1, DFFA, DGKD, DHDDS, DHRS3, DHX29, DHX32, DHX40, DHX9, DIAPH2, DIAPH3, DICER1, DIPK1A, DIPK2A, DISC1, DLGAP5, DNAJA4, DNAJB4, DNAJB6, DNAJC16, DNAJC7, DNASE1,
DNM1L, DOCK10, DOCK7, DPF2, DPY19L4, DR1, DSCAM, DSG2, DST, DTD1, DVL3, DYNC2I1, DYRK1A, EARS2, ECT2, EFL1, EGF, EGFL7, EGLN1, EGR1, EHBP1, EIF2AK4, EIF3J, EIF4G3, EIF5,
ELF3, ELMO2, ELMOD3, ELOVL6, EMC3, EMC7, EME1, ENAH, ENO2, EPB41L4B, EPDR1, EPHB3, EPHX1, EPM2AIP1, EPOR, EPS8, ERBB3, ERCC5, ERI2, ERLIN2, ETV5, EXD2, EXOC2, EXOC4, EXPH5,
EXT2, EYA4, FAF2, FAM13A, FAM162A, FAM168A, FAM168B, FAM174A, FAM177A1, FAM20C, FAM216A, FAM217B, FAM219A, FAM220A, FANCD2, FANCD2OS, FARSB, FBH1, FBXL17, FBXO30, FBXO34, FBXO42, FBXW11, FDFT1, FGF18,
FHIP2A, FKBP4, FKBPL, FLYWCH1, FNBP1, FOXA1, FOXP1, FOXQ1, FRRS1, FRS2, FSTL1, FTH1, FTL, FTSJ3, FURIN, FXR1, FXR2, FYCO1, FYTTD1, FZD2, FZD9, G2E3, GABARAPL1, GABRB3, GALNT15,
GAPVD1, GAS2L3, GATA2, GBA1, GBE1, GCLC, GCLM, GCNT2, GDNF, GGA2, GGCX, GGNBP2, GINM1, GKAP1, GLCCI1, GLE1, GLO1, GLYR1, GMEB1, GNAI1, GNAQ, GNPDA1, GNPDA2, GNS, GOLGA1,
GOLGA7, GPAT3, GPATCH11, GPC1, GPC6, GPD2, GPR107, GPR135, GPR155, GPRC5C, GPSM2, GPX8, GRB7, GRHL1, GRHL2, GRIK1, GRSF1, GSE1, GSR, GSTCD, GTF3C1, GTF3C3, GTSE1, GULP1, GXYLT1,
H2AC6, H2AJ, H2BC11, H4C15, HACD2, HAPSTR1, HBP1, HBS1L, HDAC3, HECTD1, HELZ, HERC3, HEXIM1, HIF1AN, HINFP, HIPK1, HIPK2, HIRIP3, HJURP, HKDC1, HLTF, HMGB3, HMMR, HMOX1, HNF1B,
HNRNPLL, HOMER2, HOOK2, HOXA10, HOXA11, HOXA13, HOXA9, HOXB13, HOXC13, HOXC6, HP1BP3, HS2ST1, HSP90AA1, HSP90AB1, HSPA14, HSPA4, HSPD1, HSPH1, HTATIP2, HYLS1, ID1, ID3, IDH3A, IFI44, IFNAR1,
IGF2BP3, IGF2R, IKBKG, IL13RA1, IL6R, IL7R, ILRUN, INHBB, INPP5B, IPMK, IPO8, IQSEC2, IRF3, IST1, ITPKA, ITPR1, ITSN1, JKAMP, JMY, KANSL2, KANSL3, KAT6B, KAZALD1, KBTBD7, KCNAB2,
KCNC3, KCTD3, KCTD9, KDM3A, KDM5C, KIAA0232, KIAA0319L, KIAA0586, KIAA1143, KIAA1217, KIF11, KIF14, KIF15, KIF18A, KIF18B, KIF1B, KIF20A, KIF23, KIF27, KIF2A, KIF2C, KIF4A, KIF5B, KITLG, KLHDC3,
KLHDC8B, KLHL3, KLHL42, KMT2E, KNL1, KNSTRN, KPNA1, KPNB1, KRABD4, KRCC1, KRT18, KTN1, KYAT3, L3HYPDH, LAMA4, LAMC1, LAMP2, LARS2, LBHD1, LBR, LCA5, LCOR, LDHA, LDLR, LENEP,
LEPROT, LGALS8, LGR4, LHFPL2, LIFR, LIN9, LMBR1, LMBRD2, LNPEP, LNPK, LNX1, LOC102724023, LOC112694756, LPIN1, LRP12, LRP6, LRP8, LRRC42, LRRC8D, LRTM3, LTAP1, LTBR, MACIR, MACO1, MADD,
MAFG, MAGI3, MALT1, MAML3, MAN2A1, MAN2A2, MANBAL, MAP1B, MAP1LC3B, MAP3K20, MAP3K3, MAP3K9, MAP4K4, MAP9, MAPK6, MAPK9, MAPRE3, MARCHF6, MARCHF7, MARF1, MAST2, MAVS, MBD4, MBD5, MBNL1,
MBOAT7, MBTPS2, MDC1, MDFIC, MECOM, MECP2, MED13, MED21, MED28, MEIS2, MELK, MEMO1, MERTK, METAP1D, METAP2, MFAP3L, MFSD6, MGST1, MIA3, MIB1, MICA, MICB, MICU1, MIEF2, MIGA1,
MINAR1, MINDY1, MINDY2, MKI67, MKLN1, MLH3, MLLT11, MLLT3, MMACHC, MMP16, MNMIP1, MOAP1, MOB3C, MOCS1, MORC2, MPG, MPZ, MRPL35, MRPS27, MRPS6, MRTFB, MSANTD2, MSRB1, MTCH1, MTDH,
MTFR1L, MTHFR, MTIF2, MTMR9, MTPN, MTX2, MTX3, MXI1, MYCBP2, MYEF2, MYLK2, MYO1B, MYPN, NAA30, NAA35, NARS1, NAT8, NCAPD2, NCAPG, NCAPG2, NCAPH, NCF2, NCKAP1, NCOA2, NCOA3,
NCOA7, NCOR1, NDC80, NDRG1, NDUFAB1, NECAB3, NEIL3, NEK2, NEK9, NEMP1, NFE2L1, NGLY1, NINJ1, NIPAL3, NIPBL, NKAP, NKIRAS1, NLRP2, NMNAT1, NOL3, NOL4L, NOSIP, NPC1, NPEPPS, NPIPA3,
NPRL2, NQO1, NR1D2, NR2F1, NR2F2, NR3C1, NRDC, NRIP1, NRP1, NSF, NSUN3, NT5C2, NUCKS1, NUDCD3, NUF2, NUMA1, NUMB, NUP58, NUSAP1, NXNL1, NXPE3, OASL, OAZ2, OIP5, OLA1,
OLFML2B, OPN3, OR2W3, OSBPL1A, OSBPL8, OSER1, OSGIN1, OSGIN2, OSMR, OTUD7B, OTULINL, OXA1L, OXSM, P2RY10, P4HA1, P4HA2, PAAF1, PABIR2, PACC1, PAFAH2, PAICS, PALS1, PAN3, PANX2, PAPOLA,
PARD3, PARP2, PARP4, PATJ, PBK, PCDH9, PCDHB11, PCDHB16, PCDHGB5, PCGF5, PCM1, PCNX1, PCYOX1, PCYOX1L, PCYT1A, PDE5A, PDE8A, PDIK1L, PDK4, PDPK1, PDPR, PDRG1, PDSS2, PDZD8, PEA15,
PEX11A, PFKFB3, PFKFB4, PFKP, PGK1, PGM1, PGM5, PHACTR2, PHC2, PHF1, PHF21A, PHF7, PHGDH, PHKA1, PHKB, PHLDA1, PHLPP1, PHTF1, PHTF2, PI4KB, PIAS2, PIAS3, PIF1, PIGN, PIK3C2A,
PIK3C2B, PIK3CB, PIK3R3, PIMREG, PIP4P1, PIR, PITHD1, PKM, PKN2, PKP2, PKP4, PLA2G12A, PLCH1, PLEKHA2, PLEKHA6, PLEKHA8, PLEKHB2, PLIN2, PLK1, PLK2, PLOD1, PLOD2, POFUT1, POLD3, POLR1A,
POLR1B, POLR2B, POT1, PPARA, PPFIA4, PPM1H, PPME1, PPP1R10, PPP1R3D, PPP1R9A, PPP2R2A, PPP2R3A, PPP2R5B, PPP2R5C, PPP2R5D, PPP2R5E, PPP4R3A, PPP4R3B, PPP6R3, PRAC1, PRC1, PRDX1, PRDX5, PRELID3A, PRKACB,
PRKAR1B, PRKCA, PRKD2, PRKRIP1, PRNP, PROC, PROSER3, PRR11, PRR15, PRUNE1, PSMB1, PSMC2, PSMD10, PSMD14, PSMD7, PSME4, PSRC1, PTER, PTGES3, PTGR1, PTHLH, PTPN1, PTPN11, PTPRG, PTPRJ,
PUDP, PUM2, PUS10, PXK, R3HDM1, RAB20, RAB29, RAB30, RAB3B, RAB3GAP1, RAB3GAP2, RAB5A, RAB5B, RAB5IF, RAB8B, RABEP1, RABGAP1, RACGAP1, RAD21, RAD23B, RAD50, RAD51C, RALGAPA2, RALGAPB, RALGPS2,
RAPSN, RASSF1, RASSF3, RB1, RB1CC1, RBL1, RDH10, RDH11, RDX, RECK, REEP5, RELCH, RELL2, REPS1, RETREG2, RFC4, RGS3, RHBDD1, RHOBTB3, RIC1, RICTOR, RIMKLA, RIMOC1, RLF, RMND5A,
RNASE3, RNASEH2C, RND3, RNF10, RNF103, RNF113A, RNF115, RNF146, RNF167, RNF169, RNF24, RNF43, RNF8, RPAIN, RPAP1, RPP25L, RPRD1A, RPS6KA5, RPS6KB1, RRAGC, RRN3, RSAD1, RUFY2, RUNDC1, RWDD2B,
SACK1D, SAMD12, SAMD8, SAMTOR, SARNP, SATB1, SAV1, SBNO1, SC5D, SCCPDH, SCD5, SCOC, SCYL2, SDCBP, SEC22C, SEL1L3, SEPHS2, SEPSECS, SERINC1, SERINC3, SETD7, SFMBT1, SFXN5, SGO1, SGO2,
SH3GLB1, SH3KBP1, SHBG, SHCBP1, SIN3A, SKOR1, SKP1, SLAIN2, SLC12A6, SLC16A14, SLC1A3, SLC20A1, SLC25A20, SLC25A36, SLC25A42, SLC26A11, SLC2A1, SLC30A6, SLC35F2, SLC37A2, SLC38A1, SLC39A10, SLC39A11, SLC39A6, SLC39A9,
SLC3A2, SLC4A2, SLC6A12, SLC6A6, SLC7A11, SLC9A7, SLCO1B3, SLFN5, SLIT2, SLPI, SLTM, SMC4, SMCHD1, SMCR8, SMG5, SMG7, SMIM14, SMIM3, SMPD1, SNAPC3, SNPH, SNRPA1, SNX19, SNX21, SNX3,
SNX30, SOAT1, SOD1, SORT1, SOS1, SOS2, SOX13, SOX21, SOX9, SP100, SPAG4, SPAG5, SPANXA2, SPATA18, SPIRE1, SPRY1, SPSB2, SPTLC1, SQSTM1, SRGAP2, SRGN, SRP14, SRSF4, SRXN1, SS18,
ST13, STAG2, STAMBP, STAT1, STAT2, STAU1, STAU2, STBD1, STC2, STIL, STIM1, STIM2, STIP1, STK17A, STK26, STK38, STK4, STON2, STRADB, STRN, STX18, STX3, STXBP1, STXBP5, STYK1,
SUCLG1, SUCO, SUDS3, SUPT6H, SWAP70, SWT1, SYF2, SYNJ1, SYPL1, SYTL5, SZT2, TAB2, TAC4, TACC2, TACC3, TALDO1, TANC2, TANK, TASOR, TAX1BP1, TBC1D5, TBL2, TBX19, TBX3, TCAF2,
TCEANC2, TCF12, TCTA, TDP2, TDRKH, TERF1, TFAP2A, TFE3, TFEC, TFPI, TFRC, TGOLN2, THAP2, THEM6, THRB, THUMPD3, TINAGL1, TINF2, TIPE1, TIRAP, TKT, TLCD4, TLK1, TLK2, TMED9,
TMEM131, TMEM138, TMEM184C, TMEM185B, TMEM209, TMEM245, TMEM260, TMEM38A, TMEM45A, TMEM63A, TMEM87B, TMEM9, TMPRSS4, TMTC3, TNFRSF1A, TNFSF10, TNIK, TNK1, TNKS2, TNPO1, TNPO3, TNRC6A, TNRC6B, TNS2, TOB1,
TOM1, TOP2A, TP53INP1, TPBG, TPD52, TPI1, TPST1, TPX2, TRAFD1, TRAIP, TRAK2, TRAM2, TRAPPC13, TRAPPC6B, TRERF1, TRIM16, TRIM33, TRIM38, TRIM4, TRIM44, TRIM54, TRIM59, TRIM6-TRIM34, TRIM69, TRIP11,
TRIP12, TRIQK, TROAP, TRPS1, TSG101, TSPYL5, TTBK2, TTC13, TTC14, TTC21B, TTC24, TTK, TTLL11, TUBA4A, TUG1, TUT7, TWF1, TWSG1, TXN2, TXNDC12, TXNRD1, TYRO3, TYW2, UBC, UBE2A,
UBE2H, UBE2V2, UBE4B, UBL3, UBL4A, UBN1, UBQLN1, UBR2, UBR3, UBR4, UBR5, UBXN7, UCP2, UGDH, UGT1A7, UHMK1, UMAD1, UNC119B, UPF3B, UPRT, UQCC1, USF1, USP14, USP28, USP3,
USP32, USP33, USP35, USP47, USP8, USP9X, UVRAG, VAMP7, VCF1, VDAC2, VDAC3, VEGFA, VMP1, VOPP1, VPS26A, VPS26C, VPS39, VPS50, VPS8, VRK1, VSIG10, VTI1A, WAC, WASF1, WASHC2A,
WASHC4, WBP2, WDR26, WDR33, WDR62, WNK1, WNK4, WNT5A, WNT9A, WSB1, WWC3, WWP1, XPO1, XPR1, YAP1, YIPF7, ZBTB38, ZBTB40, ZBTB44, ZBTB5, ZBTB7B, ZC2HC1C, ZC3H12C, ZC3H7A, ZC3HAV1,
ZC4H2, ZCCHC17, ZCCHC2, ZCCHC24, ZDHHC7, ZFAND5, ZFAND6, ZFP90, ZFX, ZFYVE1, ZFYVE16, ZFYVE9, ZKSCAN1, ZKSCAN2, ZKSCAN8, ZMPSTE24, ZMYM1, ZMYM3, ZMYND8, ZNF121, ZNF138, ZNF160, ZNF175, ZNF197, ZNF214,
ZNF253, ZNF254, ZNF274, ZNF281, ZNF292, ZNF384, ZNF395, ZNF410, ZNF433, ZNF473, ZNF48, ZNF480, ZNF596, ZNF608, ZNF614, ZNF627, ZNF654, ZNF684, ZNF699, ZNF721, ZNF740, ZNF75A, ZNF75D, ZNF76, ZNF827,
ZNF862, ZNF888, ZNHIT3, ZRANB1, ZRANB3, ZSCAN26, ZSCAN29, ZSCAN30, ZSWIM1, ZSWIM5, ZSWIM6, ZSWIM8

Down-regulated or lower (1274):
LARP1B CAPN15 DLX1 BDNF ULK1 IRX3 MBNL3 MYBBP1A KLF3 TGFB2 MLEC PSMB8 KCTD15 PWP2 MGLL SNAPC1 ANO1 BABAM1 ASS1 PDGFA SOS1 KCNH8 DPYSL3 NPR2 ZFYVE28
MMP1 MATN3 ECD HAUS7 VASH1 MTURN RXRB FGFR4 SLC11A2 ETF1 RELB LYPD1 CYFIP1 CHSY3 SPDEF CDCA7 EMP3 CSPG4 RCAN1 TCF19 QKI RBMXL1 IL32 FUBP1 CDC6
ADGRG1 UXT COQ7 ST6GAL2 TTPAL SLC43A1 TMEM50B BTBD6 NIPAL4 KCNJ12 DNAJC10 SPIN4 CISH FAM25G IL24 SYVN1 CPZ SFPQ P2RX4 HSPA1A AEN TCTN2 RNF145 CADPS GPRC5A
ANAPC15 SYNPO MTHFD2 TFF3 COL6A2 UTP18 PHPT1 FSTL3 AKAP17A ETS2 PI4KA NFE2L3 TEF TNFAIP1 C6orf141 THG1L GFUS PRDM1 PRAG1 L3MBTL4 MAP1LC3A SCN9A CD9 MID1IP1 DLK2
TXNDC11 IKBKE APBA2 NCOR2 C1QL4 NIPSNAP3A CFAP157 ABHD14A ASDURF MCL1 TLCD3A INTS3 BIRC2 WDR44 NUS1 HBEGF KLF5 NFYA SEL1L ETS1 FERMT1 DDX39B ADRB2 ITGBL1 PITPNM1
RAB1A CAMK2B DPP3 FLII ZNF200 MYH9 ACOT9 RUSC1 PPP3CA CNIH3 WNT7A PLEKHG3 MT1X PSMC3 RRS1 EPHB2 SDHA NOM1 LRRC38 SLC25A29 INTS5 SPRY4 SERPINB5 APOBEC3B DENND2A
ASNS PLEC COPS6 AKR1A1 DDX39A LAMP3 ALDH4A1 DUS1L CYFIP2 TMED7 LYAR CTBP2 THBS1 ZC3H7B CPLX3 NAP1L3 PDCL3 ZNF581 PPARGC1B DERL2 CST1 OSBPL6 CD151 NUAK2 KIAA1549L
TSLIG3A SLC75A1 C7orf57 FMNL3 PROSER2 RRAS LDOC1 GPRC5B PWP1 DMAC2L LMBR1 ZNF697 TNS3 LXN ITGB6 PDIA4 DAW1 DIMT1 ZFTA CC2D2A METTL13 KCNG1 PYCARD PODXL ALG6
SMARCB1 TFF1 LRIG1 LGALS3BP MTRR KIFC3 TNFAIP3 PLPP3 ACOD1 CEMIP2 LIMS2 RFNG CEBPG EZR TFAP2C SPHK1 SRSF7 SKIL JAK2 TRABD2B LMNB1 COL4A1 BYSL LMO7 INTS11
EIF3B NCAPG ATP2A2 PDCD6 BTN3A1 MAP7D3 MRPL16 GNB4 ACOXL TNS1 CXCL2 KRT19 WNT7B SCNN1D IDH3B NUDT21 OTUB1 APEH STEAP4 ZFP36L1 SDC2 GLRX NRARP ANKRD33B ZRANB2
TFB2M PRPF19 ANOS1 SYNCRIP CD274 CDH11 COXFA4L3 RAD51D ACTR3 UCK2 TMEM14B CLDN24 TGIF2 MFGE8 BPHL TRAF5 LAMTOR2 SLC12A7 SLC46A1 CD24 TMEM14A CLDN1 AKR1B10 PTGES LCN2
EEIG2 BOP1 WNT10B ST3GAL1 DHRS2 TFDP1 SEC23B MYO1E ZNF550 NID2 FZR1 INF2 EPGN ALDH1B1 ALDH7A1 PLCD4 TRIM47 KCNIP3 BCL2A1 CLN6 NR4A1 CRELD2 MTERF3 CIBAR1 EDEM1
STARD10 TEAD4 RAB27B PFKFB2 SPRY2 GALC NUP153 CPQ ATP9B FSD1 NR2C1 NPTX1 HIC1 SLC35B1 VCL SLC2A6 ITPRIP VARS1 PHLDB2 CEP76 LAMA4 FUZ GSDMD SERPIND1 TERT
SPATA20 ASB9 STING1 FSBP SAMD4A PIP5K1B TTC5 IFT122 GALNT11 CZIB SERP1 TMTC1 EPB41L3 IL6 GPX1 GLYCTK RALA AKAP12 VPS51 KLHL23 UAP1 RNF215 BAIAP3 SYNE2 VPS28
NIPSNAP2 EIF2AK3 MYADM ANXA2 UGCG GALNT3 PACSIN2 CXCL8 DIO3 ADPRHL1 STMN4 NOX5 IFNAR2 DDIT3 UQCRC1 MCM7 VKORC1L1 CDCA7L NUP54 DCAF12 PCK2 MPLKIP MRPL54 C5orf24 LRRC3
SPCS3 NUTM2D CXCL5 SMAD3 PUF60 HSP90B1 ZBED1 CARD16 HID1 C1orf21 SELENOT GBP2 STX2 COQ3 PREX1 LGALS1 TMEM97 C1R FERMT2 TFF2 ADRA1D KLF6 RBM4 TMX4 TMEM132A
GRHPR G0S2 KDM1B PMEPA1 CDC42EP2 RHOQ GPR39 LMO4 AACS KLF10 WSCD1 SHQ1 RAPGEF3 HPGD NT5E NUAK1 SLC66A2 ALDH18A1 PODXL2 ATP2C2 WDR18 GSN CDH15 CALD1 CCNA1
RTL5 IL18R1 SLC15A4 TMC7 PAWR FLRT1 PRSS3 DDX56 BRIP1 EPS8L1 COL4A2 KRT17 TIMM23B ACTBL2 DPP4 HELZ2 SRSF6 TRIM5 EML2 PLCL2 SLC33A1 ITGA6 CORO1B SEMA7A PALM2AKAP2
NUDT14 PHGDH DRAM1 CARS2 H6PD EWSR1 MICAL2 HNRNPF PLAT TUBB6 MAX YIF1B DHPS DUSP22 EDIL3 ITGAM MAGED2 IL33 PIK3R2 NCK2 ARHGEF18 IGF2BP2 TRIB3 NFKB1 CLDN14
SERPINE1 NTHL1 TTC19 NPHP4 UTP6 PACS2 COL6A3 TNIP1 ACTR1B ANXA6 HNRNPM GLI3 LDLRAD3 GATD3 FASTKD2 SLC16A9 IDH2 TMEM68 SCNN1G SHMT1 MAP4K2 PPY TRAF3 LRRC45 PPARD
MTMR4 ADGRB2 TSLIG3B CHTOP MMACHC POLR1D SREK1IP1 PDHB VASH2 SEMA4B TBL1X TUBB4A GSTT1 PCDHGA5 TOP1MT ADAM8 PER2 MUC16 NDUFS2 KCNC4 EFNB1 ICMT CMBL OLFML3 CRIM1
RIPK2 SH3BP5L TRAF1 EXOC3 TRIM29 SLC30A7 SFXN2 SINHCAF LTBP4 DECR2 SDC3 TELO2 NAT10 SRGAP1 MUC5B GALNT12 RBFA BIRC3 FABP4 MCM5 FRMD3 SSBP4 RNASEH2A TUBB ASPNAT
HAS3 NHS ANPEP SLC30A1 MTARC1 SRRT KRT16 PLEKHG4 DENND3 GCDH B4GALT5 VPS35L IFFO2 MCRIP1 MAL2 ADAMTS1 TBCD COMMD4 FAM222A CREB3L2 SNN SCO2 SH2D3A PUS7 GARS1
ISG20 QARS1 IGFBP5 KRT15 ZDHHC8 ENTPD7 BHLHA15 POLR1G ITPR3 GPSM1 RTL10 SCARA5 SSR3 AMOTL2 ABCA13 SCGB1D1 MT1F BEX3 ZNF551 GABPB1 TFPI2 FICD PLEKHN1 PRKAG3 PRKCZ
ASIC1 CADPS2 HLA-C XRN2 IGF1R UNC13D HMGA2 URB1 SIM2 LAMC2 HSPA2 ZFR TPM4 SEPTIN10 EFEMP1 CSGALNACT1 PLXND1 TTC7A DUSP12 PALLD KTI12 PRRC1 DALRD3 EHD1 PLXNA1
ABI3BP HEPHL1 TUFT1 PDIA5 KRT81 GLYATL2 REX1BD TUBB3 WDR12 IL4R CTNNBIP1 SYMPK CNOT3 PDE1C CHAC1 BTBD3 GBX2 ETHE1 KCTD12 LETM1 WDR4 RPF2 KLHL5 ITGA2 TNFRSF6B
ACTG1 RPIA PLXNA4 HNRNPU HMGCS1 CCDC50 TAX1BP3 SHISA3 TTC27 KRTAP2-3 DAPK3 B4GALT4 EPHB6 HYCC1 RTEL1 ADAMTS15 OBSCN RPS9 WARS1 TBCB SLC1A4 IDH3G HLA-B PLTP ACHE
SNAPC4 TMEM200C TP53I3 SOCS3 GALK1 TMEM61 ALG2 INPP4B ITGB2 CCDC57 IL33R NECTIN1 ERCC2 BCL2L1 PYDC1 TTC36 TMSB4X JUP CD59 RNF125 BCL7A TTC3 FBLIM1 NANS JMJD4
FN1 OAS1 INTS1 RBMX SPART LIF INHBA ESM1 PTK2B FLNB SGK3 MIDN SH2D2A NEGR1 RPL12 RAB42 PIKFYVE NOL6 TSC22D1 TIPIN C12orf75 SF1 DDHD2 MOB3B CD83
SNAI2 NAA38 ROBO3 PXDC1 GADD45B UBA5 GLYAT TRMT61A TNNC1 MARS2 FBLN1 OGDHL SULF2 MAGED1 MGMT OTUD6B HYOU1 CD47 MMP13 SIDT1 RAB23 CCL20 ATF6B MCAM TNNT1
SPTSSB SEPTIN6 FBN2 TUBA1A SERPINB8 ITGB8 DNAJB11 ATAD3B DUSP5 COL5A2 CLDN11 ZNF185 RBM12B KCNK6 ST14 USP36 OCIAD2 ERAP1 ROBO4 SRSF3 TCIM DTWD2 CTIF S100A3 ITGA1
RIOX2 STK25 MPZL2 HSPA5 CXCL6 VGLL3 TUBGCP2 HERPUD1 CNTNAP2 SARDH PLD2 RBM12 CTHRC1 SMIM15 PTGS2 S100A9 PPP3CB CEACAM6 SLC66A3 PRDM11 GOLIM4 ZBTB8A TBC1D30 CCN3 OGFOD3
TMEM170A C3orf52 FASTKD5 MAP7 GTPBP4 DUSP9 KSR2 NUFIP1 MAP2K6 GNPTG LTBP1 FOXC1 ACTN1 SEC14L2 GAA UBE2Q2 TSPAN15 PARP10 CYB5A LOC102724560 RGS2 QTRT1 SRSF2 TGFBI HRNR
HMGCLL1 MANF PDLIM5 ATXN10 PDIA3 SBNO2 FASN MT2A RAB9B MDFI SLFN11 TRIP13 TGM1 PI3 METTL8 PLA2G4A CALM1 ARSI HES2 CCDC102A AKAP1 SPTLC2 H3-3B PRSS16 CCNE1
DUSP4 NBPF1 ALDH1A3 HAS2 MAFF EIF2S3 WDR11 FBN1 GJA1 LSM7 CHST10 GLIS3 MINDY4 ERAP2 KMT5B NNT SHROOM1 RAD9A UBE2D4 RRP9 AP1G2 COL13A1 SNX8 SYBU ABLIM3
TNS4 XBP1 PLA2G7 IFI35 CRISPLD1 TSC2 INAVA NADSYN1 ADCY1 SLC25A21 SHFL IL37 SRSF1 PRMT7 PPA2 KDELR3 PABPC1 MTCL1 PAPSS1 FAM169A PAQR3 FAM107B GDAP1 MACC1 NGEF
G3BP1 BRINP2 RRP12 E2F4 AK5 LAMB3 SOCS1 SESN2 PDLIM2 PDGFB TAS2R19 CDK2AP2 AFAP1 COL5A1 FGFBP1 PRKCH WDR74 PFAS ALDH5A1 RLIG1 SOX7 ASL GJB2 GALNT18 AAAS
ZNF672 SMOX IBTK PARP1 ITGB4 ILF3 TP53BP1 AP5Z1 UNG COL18A1 SLC22A31 MSI2 SORL1 WDR43 PIGF CLSTN1 CAND2 ADARB1 IMPDH1 SHKBP1 N4BP2 FLVCR1 NPR1 ATP9A LANCL2
NCAPH2 RBM3 IMMT HLCS WT1 SLC39A14 PHB2 RABGGTA CSRP1 GPR153 IL27RA AP1M2 UFSP2 APOBEC3C PDZK1 WDR1 PDIA6 MCC SLC39A7 BTG3 MRPS35 LYPD6 LAMTOR4 MUC5AC TENM4
PTPN2 ARHGAP29 ARTN PKP1 GFPT2 FAM107A ASB1 NFKBIA GNPNAT1 NUBP2 DAPP1 UBXN11 DNAJC3 EIF4A3 DDX51 NTSR1 GLUL RNF182 ADAMTS6 TAF9 TGFB1I1 MUC13 ACKR3 TAF13 CNTNAP1
SLC35H1 GCH1 PTK7 CALR GAREM2 CCND1 JDP2 YOD1 IPO4 SNRK SMYD2 DNAJB9 CTPS1 OSBPL10 CHST11 ANKLE2 PCNA DOCK4 DPF3 PRPF38B AP2A2 TAF5L OXTR TM4SF1 GADD45A
PARP12 MUC2 LRRC8A AGR2 LOC102724428 EPHA2 BEND3 PEMT AFAP1L2 DIRAS1 KCNMA1 S1PR1 MSTO1 EHD4 MCM4 GMDS ATF3 SLC35G1 PITRM1 ACTR3B EDN1 VIM PFN2 UBE2QL1 RNF144A
ADRA2B SLC5A3 UBB SERPINB2 FRMD6 EPPK1 DNPEP RAP1GAP2 NEDD4L HHIP NME2 YJU2 PTX3 HIVEP1 SHMT2 SPOCK1 PLAU PHLDA3 CMIP PRSS23 TMEM201 CD70 COL1A1 DHRS1 LPAR2
HAGHL LSM11 DNPH1 TNXB RBM14-RBM4 TNIP2 AARS1 TMPRSS2 ACVRL1 MCM6 FKBP10 TWF2 MYO1D TLE5 STARD4 RPL3 PLPPR5 SUPV3L1 TES SOWAHC EIF2A WARS2 ARL2 IL1RN AOX1
IGFBP4 FSCN1 NEBL CD55 TNFSF15 MISP PPP4R1 INTS7 TNFRSF21 WWC1 SPOCD1 STUB1 COG2 NSUN2 PCCB BTN3A2 MPRIP NFKB2 SPRYD3 TMEM250 YLPM1 AEBP2 SF3B3 POLR1B ZNF239
NPAS2 DSCC1 PID1 SFT2D1 METTL2B ACOX2 CDKL5 R3HDM4 RCN3 HOXB9 SRF NOP56 COL6A1 ZNF215 CTSB OPLAH SEPTIN5 TAPBP CACNA1H PANX1 FEN1 CMTM3 PDE4DIP AP3D1 AKR7A2
GATA6 NIP7 ANKRD27 QTRT2 MELTF FST PLEK2 FLOT1 IRF6 RRAD SARS1 BACC1 PRR27 DNAAF3 PSME1 MUC3B CXCL1 DUSP14 EIF3K MIOS EN1 NPY1R EXO1 MB21D2 NPDC1
MYRF FAM43A CHCHD5 DTX3L HEATR6 SDF2L1 DKK1 PTPRN2 ZBED8 PRRG1 VMA21 SLC8A1 PRG2 P4HA3 KATNB1 PUS1 P2RY2 ACTG2 NEDD9 NEFL SYT16 AHCY OAS3 TUBB2A RBM39
GGACT ARL6IP4 OSBP2 NFATC2 CHST3 ARHGEF2 FZD1 ATG7 LOXL4 CCDC85C NCKAP5 TPM1 VSIG2 GREM1 TRIM27 RPS6KB2 MEX3A STARD13 PYGB LRRC8C SEC13 APOL6 STK11IP CA13 DNAJC22
GBP1 SECISBP2 TSPAN4 SCEL DYRK3 NXT1 SGK1 PCDH7 KLF11 SERPINB7 UBTF STK38L IBA57 CXCL3 SLC7A1 POMGNT2 ZNF587B PLAUR MAN2B1 CDK17 MAPK1IP1L CHAF1A NUP85 MSMP DGCR8
LPCAT1 SLC16A1 STX10 CRY1 RAP2B PKN1 DTL CDPF1 PCLAF HSPA8 GSDME NME3 MAST4 PDLIM1 ARL14EP KRT23 ISOC1 ADAM19 CDC45 C1orf116 CNN3 HIVEP3 BCL3 ATG101
